Organism: Homo sapiens
Source: Harmonizome dataset LINCS L1000 CMAP Chemical Perturbation Consensus Signatures
Set type: small molecule perturbation
Association: gene-small molecule associations by differential expression of gene following small molecule perturbation
Measurement: gene expression by L1000 assay

Increased expression (3):
EGR1 GADD45B FOS

Decreased expression (2):
- HSPA8 (heat shock protein family A (Hsp70) member 8)
- MSRB1 (methionine sulfoxide reductase B1)

Gene set: strophanthidin
